# BRD-K29395450_PIK-93_HEPG2_24_h_3.33_um

Organism: Homo sapiens
Source: Harmonizome dataset LINCS L1000 CMAP Signatures of Differentially Expressed Genes for Small Molecules
Set type: small molecule perturbation
Association: gene-small molecule associations by differential expression of gene following small molecule perturbation
Measurement: gene expression by L1000 assay

Increased expression (49):
- HLA-DQA1 (major histocompatibility complex, class II, DQ alpha 1)
- PPFIBP1 (PPFIB scaffold protein 1)
- AKR1C3 (aldo-keto reductase family 1 member C3)
- ZNF589 (zinc finger protein 589)
- PYCARD (PYD and CARD domain containing)
- ADRB2 (adrenoceptor beta 2)
- CFB (complement factor B)
- FGB (fibrinogen beta chain)
- NR3C1 (nuclear receptor subfamily 3 group C member 1)
- GLS (glutaminase)
- SMAD3 (SMAD family member 3)
- SERPINF1 (serpin family F member 1)
- LEPR (leptin receptor)
- PDHX (pyruvate dehydrogenase complex component X)
- ARG2 (arginase 2)
- CCN2 (cellular communication network factor 2)
- CD38 (CD38 molecule)
- SCNN1A (sodium channel epithelial 1 subunit alpha)
- FN1 (fibronectin 1)
- CAB39 (calcium binding protein 39)
- GDPD5 (glycerophosphodiester phosphodiesterase domain containing 5)
- TF (transferrin)
- BDH1 (3-hydroxybutyrate dehydrogenase 1)
- MAOA (monoamine oxidase A)
- EPAS1 (endothelial PAS domain protein 1)
- TPD52 (tumor protein D52)
- FGG (fibrinogen gamma chain)
- STEAP1 (STEAP family member 1)
- CAV2 (caveolin 2)
- ERBB3 (erb-b2 receptor tyrosine kinase 3)
- CP (ceruloplasmin)
- MYH10 (myosin heavy chain 10)
- CAV1 (caveolin 1)
- AQP3 (aquaporin 3 (Gill blood group))
- DPP4 (dipeptidyl peptidase 4)
- LIMCH1 (LIM and calponin homology domains 1)
- PRUNE2 (prune homolog 2 with BCH domain)
- P3H2 (prolyl 3-hydroxylase 2)
- FHL1 (four and a half LIM domains 1)
- MZB1 (marginal zone B and B1 cell specific protein)
- TGFA (transforming growth factor alpha)
- FHOD3 (formin homology 2 domain containing 3)
- MSMB (microseminoprotein beta)
- SLC38A2 (solute carrier family 38 member 2)
- DKK3 (dickkopf Wnt signaling pathway inhibitor 3)
- EHD3 (EH domain containing 3)
- 1060P11.3
- ANXA1 (annexin A1)
- TARP (TCR gamma alternate reading frame protein)

Decreased expression (20):
CDC42 CLU COL13A1 COL3A1 CXCL14 DKK1 DYNLT1 FABP5 GPM6B HOXB6 IFI27 LTF MARCKSL1 MYLK PHLDA1 PODXL S100A7 SFN TMEM158 UCP2
